# Prkcz KO mouse GSE29145 sample 320

Organism: Mus musculus
Source: Enrichr library Gene Perturbations from GEO
Set type: genes differentially expressed after knockdown, knockout, mutation or overexpression of the named gene
Resource: http://www.ncbi.nlm.nih.gov/geo/

Up-regulated or higher (173):
Hdac11, Dapk2, Pcdha11, Sox18, A330043J11Rik, Rbm38, Gbp6, Gm2090, Txnip, Shd, Stab2, 2900052N01Rik, Mospd4, Chtf18, Abcd4, Gpam, 1700018F24Rik, Spmip9, Herpud1, Fam78b, Slc22a16, Speer3, Cma2, Ccng2, 1700001K19Rik,
B4galnt4, Vsig8, Zfyve21, Tmem86a, Fam170b, 2900057H02Rik, Magea3, Ano10, AI118078, Odad4, Tmc4, Lgals4, Pik3ip1, Tmem174, Serinc2, 4933433G08Rik, Sult1c1, Fmo4, Qpct, Tcp11l2, Lum, Akp3, Agrp, St6galnac5, AU023617,
Trhr2, Chad, Hmgb4, Zfp87, Tmem82, Art5, Rab5c, 6720475J19Rik, Vax1, Cenpf, Tcp10a, Atosa, Map2k6, Rsph1, Klhl10, Usp17lc, Gbp10, Prxl2b, H2-T11-ps, Gm19277, 4933435E02Rik, Tbx5, D130051D11Rik, Ccdc33, H3c14,
LOC497255, Aldh1a1, Frat1, Cdk20, Iglc3, Msmb, Cdsn, Slc16a13, Stard6, Ucp3, Bcl2l11, Zfp750, Rfx8, 4930588J15Rik, Lpar6, Gp1ba, Ccdc61, Gjd4, Mgat4e, Ubald2, Lama1, Hadh, Cldn5, D730045B01Rik, Dusp18,
Fbxo32, Irx1, A930018M24Rik, H2ac23, Dynlt1a, Dvl3, Zdhhc19, Nphs1, Zfp354b, BC048507, Celsr1, Flt3l, 9330198N18Rik, Elmod3, Baiap3, Ypel3, Dctn5, A330049N07Rik, AU015230, Emilin2, Pfkfb1, Tex48, 2310047D07Rik, Rhobtb1, 4631423B10Rik,
LOC100505088, Gsc, 1700003P14Rik, H2-T24, Chrm3, Birc7, Klk1b21, Cyp1a1, Mgll, Gipc3, Slc1a7, Cfap126, 4930505N22Rik, Cbx2, Tmt1a3, Tmc7, Zbtb16, Adam6b, AI429214, LOC100125594, Pdxp, Aicda, 2700079J08Rik, Amotl2, Pkd2l1,
Plekhf1, Lce1d, Grin1, Alas2, Slc25a22, LOC100503611, Chchd2l2, 1700010B09Rik, Rag2, Hlf, Zscan2, Kif20a, Gbgt1, AV099323, Klk1b5, Gm3892, 4930533B01Rik, Coq7, Gdpgp1, Zc3h3, Ift70b, 1700003E16Rik, Shld1

Down-regulated or lower (427):
1110002E22Rik, 1200016E24RIK, 1500002F19Rik, 1500009L16Rik, 1700012D01Rik, 1700023H06Rik, 1700071A11Rik, 2210418O10Rik, 2310040G07Rik, 2610319H10Rik, 2810455D13Rik, 3830403N18Rik, 4921524J17Rik, 5033430I15Rik, 6030422H21Rik, 6330563C09Rik, 8030442B05Rik, 9130004J05Rik, 9230108I15Rik, 9330112F22Rik, 9930024M15Rik, A130010J15Rik, A130012E19Rik, A130038J17Rik, A130040M12Rik,
AA409587, Abi3bp, Abra, Actc1dt, Actr3, Adamts1, Adamts9, Ago2, AI607873, Akirin1, Alad, Aldh1a2, Ampd2, Amy1, Ankrd2, Ankrd23, Ankrd28, Apold1, Arrdc3, Asb5, Atf3, Atp7a, Atp8b1, Azin1, B230337E12Rik,
B3galt2, B430203I24Rik, B430316J06Rik, Bambi, BC010981, Bhlhe40, Bmper, Bpnt1, Btbd10, Btg2, C030011L09Rik, C1rb, Caap1, Calhm5, Ccdc122, Ccdc146, Ccl12, Ccl2, Ccl6, Ccl7, Ccl8, Ccn1, Ccn2, Ccn5, Ccnk,
Ccnyl1, Cd14, Cd163, Cd44, Cd52, Cdkn1a, Cdr2, Cebpd, Cep170, Cerk, Cfh, Ch25h, Chac2, Chaserr, Chm, Chsy1, Chuk, Ckap4, Clec4a3, Cma1, Cmtm6, Cnn1, Col4a5, Col5a2, Cpa3,
Cpap, Csf2rb2, Csgalnact2, Csnk1g3, Csrnp1, Ctbp2, Ctps1, Ctss, Cubn, Cul5, Cxcl14, Cyb561, Cyrib, Cytip, Dcun1d3, Ddit4, Depp1, Dipk2a, Dnajb14, Dram1, Dusp1, E230013L22Rik, Edn1, Eea1, Eef1akmt2,
Efhd2, Egf, Egr1, Egr2, Egr3, Ehbp1, Eif1a, Ell2, Enah, Enoph1, Enpep, Eprn, Ereg, Ermardl1, Errfi1, Eva1a, Fah, Fat1, Fem1b, Fgf16, Fgf18, Fgl2, Filip1l, Fos, Fosl2,
Fpr2, Fubp3, Gadd45g, Gan, Gas2l3, Gask1b, Gca, Gch1, Gde1, Gem, Gga2, Glt28d2, Gm13889, Gm14288, Gm14326, Gm14399, Gm14419, Gm14434, Gm2897, Gm3373, Gm6682, Gm8203, Gm8801, Gnai3, Gsta1,
Gtf2f2, Gtpbp4, H2ac19, Hal, Hbegf, Hck, Hcn1, Hdhd3, Hecw2, Helz2, Homer1, Hspa1a, Hspa1b, Hspa1l, Idi1, Ier2, Ier5, Ifit1, Ifit2, Ifitm6, Ifrd1, Igf2bp2, Igfbp3, Il15, Il6,
Ints2, Irs2, Isg20l2, Itga1, Itpripl2, Jakmip3, Jdp2, Jun, Junb, Kcnq1ot1, Kdm2b, Kif26b, Kif5b, Sco1, Klf16, Klf2, Klf4, Klf6, Klhl2, Klhl40, Klhl41, Klhl6, Kpna2, Lad1, Lcn2,
Ldb2, Ldlrad3, Lilrb4a, Lmcd1, LOC100040601, LOC100505062, LOC106740, LOC75771, Lrrn4, Lrp11, Lrrfip1, Ltbp2, Maff, Malt1, Map3k1, Marcksl1, Mat2a, Mbtps2, Mcam, Mcm3ap, Met, Mir17hg, Mir22hg, Mob3a, Ms4a6b,
Mt2, Mtmr12, Mtmr2, Nab2, Nabp1, Napepld, Neb, Nedd9, Nfil3, Nfkbia, Nfkbiz, Nherf4, Noazfp, Myc, Nop58, Nppb, Nr4a1, Nr4a3, Nrn1, Ntn4, Nuak1, Nudcd2, Nudt18, Nufip2, Ofd1,
Ogfrl1, Otud1, Otulin, P2ry6, Pakap, Pald1, Pcdhb17, Pcdhb20, Pdcd7, Pde12, Pdgfc, Pdlim3, Per1, Pfas, Phlda1, Phldb2, Picalm, Pik3r3, Pkdcc, Plekha8, Plekho1, Plscr1, Plscr2, Pnp2, Polr1e,
Pou3f1, Ppm1e, Ppm1h, Ppp1r14c, Pprc1, Pramel12, Prg4, Prkaa1, Prss23, Psat1, Ptbp2, Ptpn12, Ptpn4, Ptprr, Pwwp3b, Pxylp1, Pygl, Rab20, Rai2, Rasl11b, Rasl2-9, Rcan1, Rel, Resf1, Rgcc,
Rgs19, Rida, Rmdn2, Rnd3, Rnf115, Rnf125, Zfp36, Rnft1, Rras2, Rrp12, Rrp8, Rtn4, S100a8, S100a9, S1pr1, Sap30, Sat1, Scin, Scoc, Sdc4, Serinc5, Serpine1, Sgk1, Spp1, Sh2d4a,
Shb, Shc4, Sirt1, Slc10a6, Slc25a16, Slc25a31, Slc25a36, Slc38a2, Slc41a2, Slitrk4, Smad1, Smim3, Snhg14, Snord47, Snx10, Socs3, Sowahc, Sp3, Spred1, Sprr1a, Spsb4, Srpk2, Srsf3, Styxl2, Sumf1,
Synpo2l, Tab3, Taf9-ps, Tbx2, Tdg, Tent5a, Tgfb2, Tgfbi, Thbd, Thbs1, Thrap3, Timp1, Tiparp, Tjp2, Tlcd5, Tm6sf1, Tmem123, Tmem45a, Tmem71, Tmprss13, Tmx1, Tnfaip6, Tnfrsf12a, Tox3, Lcp1,
Tstd2, Tubb2a, Uap1, Ube2q2, Ubtd2, Uck2, Ugdh, Upk3b, Usp38, Vasn, Vasp, Vegfc, Wif1, Wsb1, Xirp1, Xlr4b, Ywhaz, Zbed4, Zcchc10, Zdhhc21, Zfp263, Zfp326, Zfp568, Zfp62, Zfp931,
Zfyve16, Zzz3

Study: GSE29145
